Gene set: CPC006 LOVO 6H-pkcbeta inhibitor-10.0
Species: Homo sapiens
Database: Enrichr library LINCS L1000 Chem Pert
Set type: genes differentially expressed after treatment with a drug or compound
Resource: https://clue.io/

Up-regulated or higher (57):
ADCK2, AFF1, APMAP, ASRGL1, ATN1, ATP2B1, ATXN1, AUP1, BMP15, CADM4, CAT, CBFA2T2, CD33, CDC14B, CHERP, CLCNKB, CNOT4, COPS7B, COPS8, CYFIP1, DR1, EDRF1, ENPP1, EPB41L1, FAM234B,
FZD2, G3BP1, GAA, GLRX, HAVCR1, HLA-DRA, HRC, IL13RA1, ITCH, LDHC, LMO4, LPGAT1, LRP10, MDN1, MRPL15, NIPSNAP1, NR0B1, NR0B2, NUBP2, PIGF, PRPF18, PTPN21, RAB3GAP2, RSU1, SLC27A3,
STAT1, TAOK2, TGFB2, TMEM230, URI1, ZNF512B, ZNHIT2

Down-regulated or lower (102):
- AASS (aminoadipate-semialdehyde synthase)
- ABCA3 (ATP binding cassette subfamily A member 3)
- ABHD2 (abhydrolase domain containing 2, acylglycerol lipase)
- ACBD3 (acyl-CoA binding domain containing 3)
- ACOX1 (acyl-CoA oxidase 1)
- ACTL7A (actin like 7A)
- ADCYAP1 (adenylate cyclase activating polypeptide 1)
- ADI1 (acireductone dioxygenase 1)
- ADK (adenosine kinase)
- AGK (acylglycerol kinase)
- AGRN (agrin)
- AKIRIN2-AS1
- AKR1A1 (aldo-keto reductase family 1 member A1)
- ALDH3B1 (aldehyde dehydrogenase 3 family member B1)
- ANGPT2 (angiopoietin 2)
- ANXA2P1 (annexin A2 pseudogene 1)
- ANXA2P2 (annexin A2 pseudogene 2)
- AP3S2 (adaptor related protein complex 3 subunit sigma 2)
- APOE (apolipoprotein E)
- AREG (amphiregulin)
- ARG2 (arginase 2)
- ARID4B (AT-rich interaction domain 4B)
- ARL4C (ARF like GTPase 4C)
- ARTN (artemin)
- ATF7IP (activating transcription factor 7 interacting protein)
- ATP6V0A1 (ATPase H+ transporting V0 subunit a1)
- ATP8B2 (ATPase phospholipid transporting 8B2)
- AURKA (aurora kinase A)
- AZU1 (azurocidin 1)
- BMAL1 (basic helix-loop-helix ARNT like 1)
- BRCA1 (BRCA1 DNA repair associated)
- CACNA1A (calcium voltage-gated channel subunit alpha1 A)
- CACYBP (calcyclin binding protein)
- CAD (carbamoyl-phosphate synthetase 2, aspartate transcarbamylase, and dihydroorotase)
- CCDC144A (coiled-coil domain containing 144A)
- CCKBR (cholecystokinin B receptor)
- CCNA2 (cyclin A2)
- CD44 (CD44 molecule (IN blood group))
- CD6 (CD6 molecule)
- CD63 (CD63 molecule)
- CDC27 (cell division cycle 27)
- CGREF1 (cell growth regulator with EF-hand domain 1)
- CHRM3 (cholinergic receptor muscarinic 3)
- CLN5 (CLN5 lysosomal BMP synthase)
- CMPK1 (cytidine/uridine monophosphate kinase 1)
- COMMD4 (COMM domain containing 4)
- COPS8 (COP9 signalosome subunit 8)
- CPNE3 (copine 3)
- CRNN (cornulin)
- CRYGB (crystallin gamma B)
- CRYGC (crystallin gamma C)
- CSGALNACT2 (chondroitin sulfate N-acetylgalactosaminyltransferase 2)
- CSTF2 (cleavage stimulation factor subunit 2)
- CTTN (cortactin)
- CYP1A2 (cytochrome P450 family 1 subfamily A member 2)
- DCAF11 (DDB1 and CUL4 associated factor 11)
- DCTD (dCMP deaminase)
- DENR (density regulated re-initiation and release factor)
- DKK3 (dickkopf Wnt signaling pathway inhibitor 3)
- DNAH3 (dynein axonemal heavy chain 3)
- DNASE2 (deoxyribonuclease 2, lysosomal)
- DPT (dermatopontin)
- DUSP7 (dual specificity phosphatase 7)
- DYRK1B (dual specificity tyrosine phosphorylation regulated kinase 1B)
- EBP (EBP cholestenol delta-isomerase)
- EIF3G (eukaryotic translation initiation factor 3 subunit G)
- ERG (ETS transcription factor ERG)
- FBLN2 (fibulin 2)
- FLNA (filamin A)
- FLT1 (fms related receptor tyrosine kinase 1)
- FMO2 (flavin containing dimethylaniline monoxygenase 2)
- FSTL3 (follistatin like 3)
- G6PC2 (glucose-6-phosphatase catalytic subunit 2)
- GPR22 (G protein-coupled receptor 22)
- GRK6 (G protein-coupled receptor kinase 6)
- GTF2E2 (general transcription factor IIE subunit 2)
- HEMK1 (HemK methyltransferase 1, mitochondrial release factors N(5)-glutamine)
- HFE (homeostatic iron regulator)
- IGF1R (insulin like growth factor 1 receptor)
- IGHM (immunoglobulin heavy constant mu)
- KCNA4 (potassium voltage-gated channel subfamily A member 4)
- KIFBP (kinesin family binding protein)
- LEPR (leptin receptor)
- MRPL24 (mitochondrial ribosomal protein L24)
- NKAPD1 (NKAP domain containing 1)
- NOP14-AS1 (NOP14 antisense RNA 1)
- NPAS1 (neuronal PAS domain protein 1)
- NUDT7 (nudix hydrolase 7)
- PKP3 (plakophilin 3)
- PPIL2 (peptidylprolyl isomerase like 2)
- PTPRF (protein tyrosine phosphatase receptor type F)
- RALB (RAS like proto-oncogene B)
- SMC4 (structural maintenance of chromosomes 4)
- SORBS3 (sorbin and SH3 domain containing 3)
- SPACA9 (sperm acrosome associated 9)
- TEP1 (telomerase associated protein 1)
- TIMELESS (timeless circadian regulator)
- TP53AIP1 (tumor protein p53 regulated apoptosis inducing protein 1)
- UBE2J1 (ubiquitin conjugating enzyme E2 J1)
- ULK2 (unc-51 like autophagy activating kinase 2)
- ZNF148 (zinc finger protein 148)
- ZNF839 (zinc finger protein 839)
